Cilostazol_A-427
Homo sapiens, Harmonizome dataset Tahoe Therapeutics Tahoe 100M Perturbation Atlas

Cilostazol perturbation in A-427 cell line (Tahoe Therapeutics)

Set type: drug perturbation
Association: gene-drug perturbation associations by differential expression of gene following drug perturbation
Measurement: gene expression by RNA-seq

Increased expression (100):
- ANXA1 (annexin A1)
- OLR1 (oxidized low density lipoprotein receptor 1)
- AREG (amphiregulin)
- MKI67 (marker of proliferation Ki-67)
- ITGB1 (integrin subunit beta 1)
- EIF4B (eukaryotic translation initiation factor 4B)
- MATR3 (matrin 3)
- YBX3 (Y-box binding protein 3)
- EIF3A (eukaryotic translation initiation factor 3 subunit A)
- EEF2 (eukaryotic translation elongation factor 2)
- CKAP5 (cytoskeleton associated protein 5)
- TMEM41B (transmembrane protein 41B)
- EGLN1 (egl-9 family hypoxia inducible factor 1)
- KIF18B (kinesin family member 18B)
- KIF5B (kinesin family member 5B)
- SLC2A3 (solute carrier family 2 member 3)
- NCAPD2 (non-SMC condensin I complex subunit D2)
- RPS21 (ribosomal protein S21)
- KLF6 (KLF transcription factor 6)
- TOP2A (DNA topoisomerase II alpha)
- ECT2 (epithelial cell transforming 2)
- GARS1 (glycyl-tRNA synthetase 1)
- WDR43 (WD repeat domain 43)
- PDE4B (phosphodiesterase 4B)
- ARL6IP1 (ARL6 interacting reticulophagy regulator 1)
- EDN1 (endothelin 1)
- CALM2 (calmodulin 2)
- KDM3A (lysine demethylase 3A)
- EEF1A1 (eukaryotic translation elongation factor 1 alpha 1)
- BRWD3 (bromodomain and WD repeat domain containing 3)
- RBM25 (RNA binding motif protein 25)
- CNRIP1 (cannabinoid receptor interacting protein 1)
- PNN (pinin, desmosome associated protein)
- LUC7L3 (LUC7 like 3 pre-mRNA splicing factor)
- NUCKS1 (nuclear casein kinase and cyclin dependent kinase substrate 1)
- PRRC2C (proline rich coiled-coil 2C)
- ATP11A (ATPase phospholipid transporting 11A)
- FUS (FUS DNA/RNA binding protein)
- RPS3 (ribosomal protein S3)
- BIRC2 (baculoviral IAP repeat containing 2)
- ADGRG6 (adhesion G protein-coupled receptor G6)
- MARS1 (methionyl-tRNA synthetase 1)
- PRKCI (protein kinase C iota)
- H1-0 (H1.0 linker histone)
- TPR (translocated promoter region, nuclear basket protein)
- OGA (O-GlcNAcase)
- RPL26 (ribosomal protein L26)
- RPL36 (ribosomal protein L36)
- SYNCRIP (synaptotagmin binding cytoplasmic RNA interacting protein)
- PPP2R2A (protein phosphatase 2 regulatory subunit Balpha)
- TAF1D (TATA-box binding protein associated factor, RNA polymerase I subunit D)
- THOC1 (THO complex subunit 1)
- RIMKLB (ribosomal modification protein rimK like family member B)
- PUM2 (pumilio RNA binding family member 2)
- NACA (nascent polypeptide associated complex subunit alpha)
- RAD21 (RAD21 cohesin complex component)
- EIF4H (eukaryotic translation initiation factor 4H)
- MIS18BP1 (MIS18 binding protein 1)
- ZFR (zinc finger RNA binding protein)
- NEK7 (NIMA related kinase 7)
- RB1CC1 (RB1 inducible coiled-coil 1)
- SMURF2 (SMAD specific E3 ubiquitin protein ligase 2)
- ARRDC3 (arrestin domain containing 3)
- CRIM1 (cysteine rich transmembrane BMP regulator 1)
- SINHCAF (SIN3-HDAC complex associated factor)
- UBE2D3 (ubiquitin conjugating enzyme E2 D3)
- STIL (STIL centriolar assembly protein)
- CAMTA1 (calmodulin binding transcription activator 1)
- CDCA2 (cell division cycle associated 2)
- KLHL24 (kelch like family member 24)
- RBM27 (RNA binding motif protein 27)
- NAMPT (nicotinamide phosphoribosyltransferase)
- NDC80 (NDC80 kinetochore complex component)
- RBM39 (RNA binding motif protein 39)
- NCEH1 (neutral cholesterol ester hydrolase 1)
- HMGB2 (high mobility group box 2)
- ADAM17 (ADAM metallopeptidase domain 17)
- RPL18 (ribosomal protein L18)
- MLLT10 (MLLT10 histone lysine methyltransferase DOT1L cofactor)
- CENPF (centromere protein F)
- NCOR1 (nuclear receptor corepressor 1)
- PCM1 (pericentriolar material 1)
- BRWD1 (bromodomain and WD repeat domain containing 1)
- CEP192 (centrosomal protein 192)
- ANKRD36 (ankyrin repeat domain 36)
- TCOF1 (treacle ribosome biogenesis factor 1)
- MED13L (mediator complex subunit 13L)
- CALM3 (calmodulin 3)
- AFDN (afadin, adherens junction formation factor)
- PABPN1 (poly(A) binding protein nuclear 1)
- CEP70 (centrosomal protein 70)
- CIP2A (cellular inhibitor of PP2A)
- PDK4 (pyruvate dehydrogenase kinase 4)
- CXADR (CXADR cell adhesion molecule)
- RTN4 (reticulon 4)
- SREK1 (splicing regulatory glutamic acid and lysine rich protein 1)
- ZFAND6 (zinc finger AN1-type containing 6)
- CAPRIN1 (cell cycle associated protein 1)
- THOC2 (THO complex subunit 2)
- CENPE (centromere protein E)

Decreased expression (100):
GAPDH, VIM, SEMA3A, HMGA2, HSP90AA1, SCD, HSP90AB1, NLGN1, HSP90B1, EHBP1, MMP12, EGR1, ROBO2, SEMA3C, SERPINB2, ADIPOR2, ASPH, RAB7A, INTS6, POTEF, LRRTM4, HSPD1, CANX, ACTG1, ZSWIM6,
HERC4, TAS2R14, TUBA1B, PTMA, DPYD, YAP1, DKK1, PCDH7, ERO1A, TENM3, SLC38A2, BCHE, LRPPRC, P4HB, NHSL1, HSPA5, TPT1, LRRC23, PITPNC1, HMGA1, RIMS2, MSRB3, GCG, LOC102724023, RPS13,
RPL35A, VTI1A, MGAT4C, SLC7A11, HSPA9, VDAC1, RPS8, IMMP2L, ACTR2, SPDYA, PHLDA1, CUX1, STARD4, IPO7, GNB1, HSPH1, RPS23, TPM4, ZNF804A, DNAJA1, ENO1, ASH1L, DIP2B, CCT6A, GOLGB1,
PABPC1, AGO3, HDAC9, ZNF638, LDHB, NFAT5, PCDH9, BPTF, MAP1LC3B, PRH1, CALR, CCND1, TBL1XR1, LOC112694756, S100A10, RABGAP1L, CTNNA1, RTN3, RHOA, ZFAND3, AFF4, TBCA, SETX, PDIA3, LRBA
